Set: AC-83-LN99_1uM
Species: Homo sapiens
Database: Harmonizome dataset NIBR DRUG-seq U2OS MoA Box Gene Expression Profiles
Description: Dose=1uM, CID 14335632, Lymphangiogenesis Inducer;Lymphangiogenesis Inducers targeting PRKCA, RASGRP3 (Novartis, 14335632)
Link: https://pubchem.ncbi.nlm.nih.gov/compound/14335632
Set type: drug perturbation
Association: gene-drug perturbation associations by differential expression of gene following drug perturbation
Measurement: gene expression by RNA-seq

Increased expression (259):
MMP9, ATP6V0B, TIMP1, TGM2, KISS1, HMGA1, HRNR, ID3, MT2A, MVP, MYL2, SLC25A37, SYTL3, TRAP1, SAA2, CD59, PSMD2, MFSD2B, ARPC1B, EIF3C, IL32, CXCL8, SSR3, PLAUR, LSM7,
CTSB, NOC4L, SCG5, ITPA, CD63, RPL35, GSTO1, RANGAP1, AUP1, ESM1, SELENOM, SMAGP, PHC2, PSMG3, FKBP1A, ITGB5, NFKBIA, LINC02762, SNU13, TM4SF1, SERPINA1, CD82, TOMM34, FBXL15, SPHK1,
TNIP1, CCL3, SQSTM1, CIB1, NEDD4L, TMEM205, RPS9, GKN1, HLA-E, UPP1, FAU, NME1, KIFC3, BIK, AADAC, EFHD2, UROD, IFITM3, ZNHIT1, DMAC1, ETV4, TRAF1, PSMB7, NNMT, SDF2L1,
LAMC2, PLPP2, PFN1, MMP3, RPS11, ZNRD2, SHC1, KRT18, TMEM52B, AMDHD2, TMEM147, MYDGF, ATP5MC1, CISD1, PPIF, RUVBL2, PLEC, TMEM132A, POLD2, UBA52, PI3, VEGFC, SLC3A2, FXYD5, SDC4,
SYNGR2, HDAC5, MAP7D1, FST, CLEC11A, SPNS1, NAA10, RPS3, AGTRAP, MT1H, TPM2, CSF2, SSR4, PGP, FN1, FBXW5, VPS25, JPT1, PKMYT1, TPST1, PSMA5, GPR176, RPL11, ASL, BIRC3,
MRPS25, IL4I1, TMEM160, EDF1, NDUFAF8, EEF1AKMT4, PPP1R18, RHOG, TMEM208, CENPX, OPTN, RPS5, BSG, EIF5AL1, AVPI1, PSMB3, TSPAN4, DCDC2C, RNASEK, RPL37A, IFITM2, CD44, NDUFS7, APBA3, UBXN1,
CD22, IFRD2, TIMM13, ST3GAL4, ARHGAP22, B3GAT3, MAPKAPK3, PSMB6, VPS28, TPGS1, ABCC9, CCDC85B, MRPL41, GUK1, HGS, WDR54, C8orf33, LRP10, PUF60, PFDN2, ARPC4-TTLL3, CLIC1, FOXD1, SRPX, CDC37,
EHBP1L1, IDH3G, DGKD, IER3, LAPTM5, OXLD1, GRAMD1B, NDUFA13, PSME2, NTMT1, MEAK7, FASTKD4, WDR45, PES1, COMMD5, TSPO, DDTL, GADD45GIP1, CLMB, CCND3, LGALS1, NFKB2, EFR3B, RPL18A, TSPAN5,
NUDT5, RPL30, RELT, BOP1, C3, RHOC, NOP10, SYNJ2, POLR2I, IFI27L2, CUTA, MT1X, BOLA2B, RPS15, MMP10, YWHAB, DPM2, MRPS34, IKBKE, RPL22L1, SNRPB, CYSTM1, NUDC, DNMBP, RPL28,
MYH16, CTSS, ZNF593, TMBIM6, DNPH1, RNF181, DUS3L, PRPF6, EIF3D, LAMA1, TRAPPC10, UBC, NAV3, COL13A1, MAP2K3, CLTB, FGF5, SOD2, NFKB1, ESRRA, NR4A3, PQBP1, KCNMA1, DRC4, MTLN,
ZNF581, IL24, TM4SF19, PTPN18, CUEDC1, STARD3, EXOSC4, GPANK1, UBB

Decreased expression (259):
KRT17, TMSB4X, TPM1, PDLIM1, S100A10, PCLO, CRYAB, CLPTM1L, COL1A1, TAGLN, ADGRG1, MAGED1, GSTM4, ALOX5, SNAPC1, CPA4, KRT75, EDN2, GSN, KRT80, HSPB1, CLDN4, SPARC, TNNI3, MDK,
GADD45B, CLU, CXCL14, REXO2, LMCD1, FSTL1, SLC12A7, METRNL, ERG28, CALB2, MARCKSL1, CRABP2, LOXL1, MAB21L4, GLS2, NPPB, RAB7B, AP1M2, SMIM29, LAMA5, SSC4D, CAVIN1, FOXS1, HAPLN1, FKBP9,
TUFT1, TRIM16, NDN, JUND, SEMA3B, SDC2, SOX4, PFDN1, CNN1, TNNT2, DNAJB2, GLIPR2, RAB11FIP4, DKK3, RHOBTB3, SUMO2, RHOB, TRIM58, RNF187, FOLR2, FHL2, COL5A1, FAM20C, CCDC3, NXN,
RAB11FIP1, RBM3, KRT14, APLP1, LOXL4, COL16A1, FDFT1, LYPD1, TTYH3, LMBR1, FSCN1, SCD, SCX, CLIC3, MMP24, TENT5B, SDC3, AOPEP, ACKR3, MYL9, ARF5, ASS1, TIMP3, IRS1, USP6NL,
DHCR7, PAFAH1B3, KIAA1671, NEURL1B, TRIM5, TMEM37, PRR5, TRO, ADI1, SERPINH1, C1QTNF2, CORO2A, FDXR, FNBP1, PGM1, ARL3, SYNGR3, FBXO21, GLYAT, SLC22A17, STMN1, CCZ1B, WNT11, CTSL, PHGDH,
ZCCHC3, NCAPD2, FADS2, UBL4A, TMEM98, RHOA, MAGED2, CBX1, TUBB, C5orf46, MAP2K4, SH3BP5, TCP11L1, SELENOW, RARRES2, TUBB2A, PCBP4, EIF4G2, TPT1, TEAD2, CRMP1, IL11RA, KDM1A, AKIP1, SRGAP2C,
GP6, HCFC1R1, EEF1A2, IGFBP6, DNAJC1, CNN3, RNF5, IGSF9, TARDBP, C1orf198, GPRC5A, CARD10, NREP, CKAP4, MN1, SET, ARMC5, SGCB, SYNPO, LMO1, PDXK, RPS27L, MYORG, PIK3R3, NFIB,
MFAP2, RTN4R, IMPA2, PER3, BLOC1S6, ADD1, DYSF, TMEM65, MOB3B, CBX2, ANXA8L1, ZNF627, SERPINE1, SLC2A8, ENC1, POTEF, CDKN2D, RTL8C, MAP1B, NF2, NUCKS1, PRAG1, MPP2, NMT2, GXYLT2,
TAGLN2, UGP2, ALPP, HDAC2, PLEKHG4B, BMPR2, CGB8, ZNF641, PALM, AHNAK, NAXE, RHBDL3, CYFIP2, AXIN2, MAGED4B, PIF1, CPA5, CBFA2T2, GABPB1, MCC, SNRPN, MICALL1, NCF2, MCAM, CD70,
AMPH, ASAH1, DHDH, CCDC85C, HR, LOXL2, CNPY4, TNNT1, TUBB2B, ITGA7, ECI2, DOK7, TRAPPC1, USP5, TRAFD1, ESYT1, PTOV1, RASSF4, DCHS2, TOP2B, NDRG1, IPO9, NTM, PTPN3, TAF4,
LMNB2, PARD6G, PRKCI, KRT8, PXMP2, ALDH9A1, SEH1L, MAGEA8, TMSB15B
